LJP009 HCC515 24H-KIN001-055-3.33
Homo sapiens, Enrichr library LINCS L1000 Chem Pert

Set type: genes differentially expressed after treatment with a drug or compound
Resource: https://clue.io/

Up-regulated or higher (48):
SERPINB3, TNNT1, SLC1A1, SLC15A2, DSE, SRGN, TRIM16, SRC, ENPP2, CCL8, MUC1, SLC2A5, AKR1B10, DUSP1, MYBPC1, PLD3, ALDH3A1, LAT2, TNFSF10, CD69, SLPI, NNMT, UCHL1, CAPN1, SIDT2,
PDE4DIP, PLEK, RHOA, CHI3L1, FGB, IL2RB, TPM2, SLC7A11, SELENOP, TFAP2A, TNFAIP6, HMOX1, TWIST1, CPD, AKR1C3, F13A1, ME1, GATM, PITX1, CLU, PIR, ALDH1A1, EGR1

Down-regulated or lower (45):
- ARL4C (ARF like GTPase 4C)
- AZGP1 (alpha-2-glycoprotein 1, zinc-binding)
- CCND2 (cyclin D2)
- CHIC2 (cysteine rich hydrophobic domain 2)
- CLC (Charcot-Leyden crystal galectin)
- CRLF1 (cytokine receptor like factor 1)
- CXCL14 (C-X-C motif chemokine ligand 14)
- DKK3 (dickkopf Wnt signaling pathway inhibitor 3)
- DNAJB6 (DnaJ heat shock protein family (Hsp40) member B6)
- DUSP6 (dual specificity phosphatase 6)
- EPB41L4B (erythrocyte membrane protein band 4.1 like 4B)
- EPHA3 (EPH receptor A3)
- FBXO21 (F-box protein 21)
- FERMT1 (FERM domain containing kindlin 1)
- FOSL1 (FOS like 1, AP-1 transcription factor subunit)
- H4C3 (H4 clustered histone 3)
- HAT1 (histone acetyltransferase 1)
- HES1 (hes family bHLH transcription factor 1)
- IGHM (immunoglobulin heavy constant mu)
- ITGA6 (integrin subunit alpha 6)
- KANK1 (KN motif and ankyrin repeat domains 1)
- LSM5 (LSM5 homolog, U6 small nuclear RNA and mRNA degradation associated)
- LUM (lumican)
- MPO (myeloperoxidase)
- MYH11 (myosin heavy chain 11)
- NAV2 (neuron navigator 2)
- NCAM1 (neural cell adhesion molecule 1)
- NET1 (neuroepithelial cell transforming 1)
- OSBPL10 (oxysterol binding protein like 10)
- PAICS (phosphoribosylaminoimidazole carboxylase and phosphoribosylaminoimidazolesuccinocarboxamide synthase)
- PDGFC (platelet derived growth factor C)
- PHLDA1 (pleckstrin homology like domain family A member 1)
- PLAT (plasminogen activator, tissue type)
- PMP22 (peripheral myelin protein 22)
- PPAT (phosphoribosyl pyrophosphate amidotransferase)
- PRG2 (proteoglycan 2, pro eosinophil major basic protein)
- PRKCH (protein kinase C eta)
- SDC4 (syndecan 4)
- SH3BP4 (SH3 domain binding protein 4)
- SMYD2 (SET and MYND domain containing 2)
- STC1 (stanniocalcin 1)
- SULF1 (sulfatase 1)
- TFDP1 (transcription factor Dp-1)
- TM4SF1 (transmembrane 4 L six family member 1)
- UBE2E3 (ubiquitin conjugating enzyme E2 E3)
